TAPBPL
Homo sapiens, Harmonizome dataset CM4AI KOLF21J CRISPRi Gene Perturbation Atlas

TAP binding protein-like. Tapasin, or TAPBP (MIM 601962), is a member of the variable-constant Ig superfamily that links major histocompatibility complex (MHC) class I molecules to the transporter associated with antigen processing (TAP; see MIM 170260) in the endoplasmic reticulum (ER). The TAPBP gene is located near the MHC complex on chromosome 6p21.3. TAPBPL is a member of the Ig superfamily that is localized on chromosome 12p13.3, a region somewhat paralogous to the MHC.[supplied by OMIM, Mar 2008] (NCBI Entrez Gene Database, 55080)

Set type: gene perturbation
Association: gene-gene perturbation associations by differential expression of gene A following perturbation of gene B
Measurement: gene expression by RNA-seq

Increased expression (289):
FOLR1, CYP2E1, SERPINE1, OR2B6, CNTNAP4, SLC25A41, LRRC56, UCP1, GDNF, XKR9, SLC30A3, GABRA2, FAM86B2, SIRT2, SPINK6, OR52A5, HEATR9, ZNF285, ENPP3, CFAP74, NYAP2, NAPSA, TNFRSF13B, NPAP1, AKR7L,
ZNF492, RXFP1, CTRL, IZUMO3, LRRTM1, GIMAP4, ARSA, FAM221B, GYS2, AIPL1, GSTT2, ITIH6, NWD1, ZNF804B, SLC10A6, TIE1, EPHB3, PLA2G10, LHX1, TMEM221, RHOJ, LGALS9, ACOT12, ATOH8, GUCY2F,
OCM2, SMIM9, KCNE2, MAGED4, PCGF1, PLK5, LRRIQ4, LGR6, NPIPA3, LRRC66, CRYGS, B3GNT8, WFDC13, CCDC110, SPMIP9, ZNF527, OTOR, RSPH4A, APOBEC3A, COMMD3, PROX1, PIRT, BDKRB2, GC, RAB36,
LY6H, SPATC1, GATA6, BGN, RAB6D, SMIM36, TEKTL1, THSD8, LITAFD, APP-DT, CPNE8-AS1, LOC124902436, SMIM45, H4C14, H3C3, SPACDR, CCDC187, GBA1, LORICRIN, KL, PRDM7, IL16, C3orf80, HPR, NXPE4,
CRLF2, PTPRB, POMC, CCIN, SPDYE6, FPR3, ZNF98, LTC4S, PIGZ, GPR75, TMEM236, SUMO4, GGACT, PCDHGC3, PXDC1, ABCB11, ZAR1L, CASKIN1, PGA5, UTS2, CCR9, ESR1, ZAN, SH3TC2, PDE1B,
INAFM1, SIX1, EYA4, NPIPB15, TIGD3, INHA, HPD, PLET1, KCNF1, CD52, APOC4, MAB21L2, RANBP3L, ENTPD2, DRD2, CXCR2, DEFB107B, BTNL8, ZNF365, PCDHGB2, ITGBL1, GFI1B, PSD, BRDT, HAMP,
OR56A4, OPRK1, CST7, TNR, C2CD4D, P2RY13, PSG8, SLC36A3, FLRT3, TYR, ERVV-2, CITED1, ESPNL, ARHGAP40, MEPE, TTC24, GOLGA8N, SLC38A3, CTSS, OTOP2, MROH8, GRIN1, FSHR, PRR35, ITGA11,
SCUBE2, HTR1B, FCRLB, SYNGR4, TP63, DLX3, PHACTR3, APOL6, BARHL2, TMPRSS15, THEM6, LY6G5C, SLC51B, PTCRA, CARD6, ABCA13, PRAP1, SLC30A10, POTEJ, ARMCX6, LRRC74B, TRPM1, LRRC38, SLCO1C1, RP1,
TCN1, KCNK15, MNX1, XCR1, TBPL2, P2RX7, TGM6, CD22, ZNF471, C22orf23, BCL3, CHRM5, BTN3A1, POLR2K, LIMK1, GPR63, LTN1, TOX, DVL3, PPP2R5E, ZNF18, AGAP9, FAM177A1, FBXO34, PRPF4,
PLEKHA5, DDX56, FZD3, ZNF350, STT3A, ANKAR, TRAK1, OR2AG1, TMEM187, COL18A1, AFG2A, GLIPR1, PPP2R1A, PTPN3, EFCAB5, BCL6B, DENND3, BTG2, KCNAB1, VEGFC, SELENBP1, PYCR3, DCDC1, TGFB1I1, KLF7,
IDO1, TEX11, USP37, MLKL, TCF20, PTDSS2, SPATA13, RGS17, MSH6, ARSK, TCF3, ZNF573, TMEM42, USP33, CARD11, RNF103, ZNF337, PMM2, PRPF3, TPP2, OTUB2, PSMB7, MED27, MRPL28, CHSY3,
UGGT1, KALRN, NFS1, MED4, MET, GNPTG, PSMB1, DIP2B, ZNF169, CASP8AP2, F3, TTC21B, KIAA1586, VAT1L

Decreased expression (141):
- RGS22 (regulator of G protein signaling 22)
- SLC22A5 (solute carrier family 22 member 5)
- TRIM69 (tripartite motif containing 69)
- RPS6KA4 (ribosomal protein S6 kinase A4)
- TIGD4 (tigger transposable element derived 4)
- PTCD1 (pentatricopeptide repeat domain 1)
- GSDME (gasdermin E)
- ZNF488 (zinc finger protein 488)
- TSNAXIP1 (translin associated factor X interacting protein 1)
- OXCT2 (3-oxoacid CoA-transferase 2)
- DEGS2 (delta 4-desaturase, sphingolipid 2)
- CCDC68 (coiled-coil domain containing 68)
- FRS3 (fibroblast growth factor receptor substrate 3)
- GSTM2 (glutathione S-transferase mu 2)
- FBLN5 (fibulin 5)
- PLSCR2 (phospholipid scramblase 2)
- SEMG1 (semenogelin 1)
- LBP (lipopolysaccharide binding protein)
- RASSF5 (Ras association domain family member 5)
- NRG4 (neuregulin 4)
- C5orf47 (chromosome 5 open reading frame 47)
- VPREB3 (V-set pre-B cell surrogate light chain 3)
- NOXRED1 (NADP dependent oxidoreductase domain containing 1)
- ST8SIA4 (ST8 alpha-N-acetyl-neuraminide alpha-2,8-sialyltransferase 4)
- SPDYE2B (speedy/RINGO cell cycle regulator family member E2B)
- PDGFRA (platelet derived growth factor receptor alpha)
- CNDP1 (carnosine dipeptidase 1)
- LAMP2 (lysosome associated membrane protein 2)
- LAMP5 (lysosome associated membrane protein 5)
- TMIGD3 (transmembrane and immunoglobulin domain containing 3)
- ARID5A (AT-rich interaction domain 5A)
- RUNDC3A (RUN domain containing 3A)
- SLC13A5 (solute carrier family 13 member 5)
- IGFBP5 (insulin like growth factor binding protein 5)
- PMP22 (peripheral myelin protein 22)
- AOAH (acyloxyacyl hydrolase)
- GNMT (glycine N-methyltransferase)
- APOBEC3G (apolipoprotein B mRNA editing enzyme catalytic subunit 3G)
- PSPN (persephin)
- ADAP2 (ArfGAP with dual PH domains 2)
- CFAP410 (cilia and flagella associated protein 410)
- DEUP1 (deuterosome assembly protein 1)
- NAT2 (N-acetyltransferase 2)
- FNDC11 (fibronectin type III domain containing 11)
- C1QTNF6 (C1q and TNF related 6)
- SAXO4 (stabilizer of axonemal microtubules 4)
- TUBA8 (tubulin alpha 8)
- SYNM (synemin)
- ZC3H11A (zinc finger CCCH-type containing 11A)
- FAM222A (family with sequence similarity 222 member A)
- ELAC1 (elaC ribonuclease Z 1)
- MEP1B (meprin A subunit beta)
- C5orf58 (chromosome 5 open reading frame 58)
- ARG1 (arginase 1)
- ZNF250 (zinc finger protein 250)
- APOBEC3D (apolipoprotein B mRNA editing enzyme catalytic subunit 3D)
- SDHAF3 (succinate dehydrogenase complex assembly factor 3)
- PNPLA6 (patatin like domain 6, lysophospholipase)
- CARD10 (caspase recruitment domain family member 10)
- CFAP36 (cilia and flagella associated protein 36)
- MRPL3 (mitochondrial ribosomal protein L3)
- OIP5 (Opa interacting protein 5)
- NUCKS1 (nuclear casein kinase and cyclin dependent kinase substrate 1)
- ATP5F1C (ATP synthase F1 subunit gamma)
- RDH13 (retinol dehydrogenase 13)
- PCDHA12 (protocadherin alpha 12)
- RPL27 (ribosomal protein L27)
- TRPV4 (transient receptor potential cation channel subfamily V member 4)
- CPA6 (carboxypeptidase A6)
- SPMIP5 (sperm microtubule inner protein 5)
- ALDH1L1 (aldehyde dehydrogenase 1 family member L1)
- CD163L1 (CD163 molecule like 1)
- SH2B2 (SH2B adaptor protein 2)
- ACIN1 (apoptotic chromatin condensation inducer 1)
- GUCY1B1 (guanylate cyclase 1 soluble subunit beta 1)
- MBD4 (methyl-CpG binding domain 4, DNA glycosylase)
- TP53BP1 (tumor protein p53 binding protein 1)
- TOMM22 (translocase of outer mitochondrial membrane 22)
- EXOSC4 (exosome component 4)
- ENTPD7 (ectonucleoside triphosphate diphosphohydrolase 7)
- LSM3 (LSM3 homolog, U6 small nuclear RNA and mRNA degradation associated)
- PSMD11 (proteasome 26S subunit, non-ATPase 11)
- C2orf81 (chromosome 2 open reading frame 81)
- NUDT8 (nudix hydrolase 8)
- KLHL17 (kelch like family member 17)
- FAM120C (family with sequence similarity 120 member C)
- TMEM62 (transmembrane protein 62)
- PIANP (PILR alpha associated neural protein)
- SNX32 (sorting nexin 32)
- PLCE1 (phospholipase C epsilon 1)
- PAK1IP1 (PAK1 interacting protein 1)
- SLC7A10 (solute carrier family 7 member 10)
- SCX (scleraxis bHLH transcription factor)
- ADGRL1 (adhesion G protein-coupled receptor L1)
- SSPN (sarcospan)
- NEURL4 (neuralized E3 ubiquitin protein ligase 4)
- TENT4B (terminal nucleotidyltransferase 4B)
- LRIG3 (leucine rich repeats and immunoglobulin like domains 3)
- IFTAP (intraflagellar transport associated protein)
- TOMM40 (translocase of outer mitochondrial membrane 40)
- DIS3 (DIS3 exosome endoribonuclease and 3'-5' exoribonuclease)
- BRD9 (bromodomain containing 9)
- NUDT22 (nudix hydrolase 22)
- ODF2 (outer dense fiber of sperm tails 2)
- RDH14 (retinol dehydrogenase 14)
- BST2 (bone marrow stromal cell antigen 2)
- ZNF664 (zinc finger protein 664)
- ZKSCAN8 (zinc finger with KRAB and SCAN domains 8)
- ZNF92 (zinc finger protein 92)
- ANKRD50 (ankyrin repeat domain 50)
- ZNF675 (zinc finger protein 675)
- TSPAN17 (tetraspanin 17)
- DPY19L2 (dpy-19 like 2)
- SIT1 (signaling threshold regulating transmembrane adaptor 1)
- OOEP (oocyte expressed protein)
- ZNF230 (zinc finger protein 230)
- HOMER3 (homer scaffold protein 3)
- RALYL (RALY RNA binding protein like)
- CLN8 (CLN8 transmembrane ER and ERGIC protein)
- ZNF706 (zinc finger protein 706)
- POLR1F (RNA polymerase I subunit F)
- SLC25A37 (solute carrier family 25 member 37)
- MRPL4 (mitochondrial ribosomal protein L4)
- DPM3 (dolichyl-phosphate mannosyltransferase subunit 3, regulatory)
- LDHA (lactate dehydrogenase A)
- SHROOM1 (shroom family member 1)
- RHOT2 (ras homolog family member T2)
- ZWILCH (zwilch kinetochore protein)
- GTF2E1 (general transcription factor IIE subunit 1)
- ODF2L (outer dense fiber of sperm tails 2 like)
- GALNT7 (polypeptide N-acetylgalactosaminyltransferase 7)
- PLCB1 (phospholipase C beta 1)
- ZNF45 (zinc finger protein 45)
- PDCD10 (programmed cell death 10)
- GNG10 (G protein subunit gamma 10)
- NEK6 (NIMA related kinase 6)
- RAB34 (RAB34, member RAS oncogene family)
- SLC25A46 (solute carrier family 25 member 46)
- NATD1 (N-acetyltransferase domain containing 1)
- PHAF1 (phagophore assembly factor 1)
- COX10 (cytochrome c oxidase assembly factor heme A:farnesyltransferase COX10)
